Gene set: LJP005 HT29 24H-trametinib-10
Species: Homo sapiens
Database: Enrichr library LINCS L1000 Chem Pert
Set type: genes differentially expressed after treatment with a drug or compound
Resource: https://clue.io/

Up-regulated or higher (147):
SEL1L3, PIK3C2B, NBEA, MFAP5, ARMCX1, SLC1A4, H1-2, PBX1, VTCN1, RPL39L, KDM3A, DDX17, SEPHS2, NUPR1, KLHL24, PPP2R3A, MPDZ, EMX2, STK38, GULP1, BEX1, GPNMB, CCN3, TRIM2, KCNMA1,
OPTN, PBLD, BDH2, LRIG1, FTH1, ADIRF, PBXIP1, PIP5K1B, IDH1, BBS1, SCGB2A1, SOX4, PIK3IP1, KRT7, ERBB3, CCPG1, CLIC5, FABP3, HLA-DQA1, BEX4, IRF9, SH3BGRL, LIMK2, TMT1A, CES2,
PLPP3, CITED2, RAB11FIP2, KIZ, ACKR3, REG1A, NRCAM, CBLB, SLC15A2, HERC6, CFI, CCNG2, VPS13B, SESN1, RARRES1, SLPI, TPP1, TOX, H2BC5, MVP, BTG2, ST6GALNAC2, AAMDC, RND3, CMAHP,
SELENBP1, LOC100505650, RARRES2, IFI6, LCN2, ADH1C, PLCB1, ANPEP, FBN2, H2AC6, DOK5, MAF, SAT1, CYP4B1, TSC22D3, TPD52L1, ELF3, ADCY9, RAB29, HMOX1, ST6GAL1, CALCOCO1, TP53TG1, MUC16, PROM1,
TRIM22, HLA-E, PTPRK, PPL, CD200, ZKSCAN1, VIM, EGFL6, BCL6, TNNT1, PHYH, CFB, BCAM, YPEL5, SLC3A1, JUN, TPM1, MME, DECR1, ASS1, SULT1A1, WFDC2, TSPAN12, QPRT, HBP1,
DEFB1, PRR15L, TNFSF10, IFIT1, FOLR1, UCP2, LXN, FOXO4, CD24, VEGFA, SULF1, SCNN1A, ERBB4, GSDMB, AKR1C3, ITM2C, MT1F, BAZ2B, EFNA1, ZNF423, GSN, MEF2C

Down-regulated or lower (120):
CDC6, DKC1, PNP, HOPX, TNC, EXO1, CDCA4, CHEK2, NCAPG, DUSP6, SPINK5, RRS1, FAM216A, SFN, POLE2, CENPU, TARBP1, LMNB2, CKS2, MCM5, SEH1L, IER3, AGPAT5, FEN1, TYMS,
SNRPB, EMP3, RFC3, PLK1, IARS1, SRM, PAICS, MELK, MRTO4, GPRC5A, AMD1, ODC1, GEMIN4, AQP3, ENC1, ABCE1, S100A10, PPAT, PUS7, ABCC5, TFF1, SERPINE2, SGCB, MCM7, AGR2,
CDK1, MALL, SUV39H1, CTNNAL1, BYSL, UBE2C, HPRT1, SACS, HBEGF, AURKA, NME1, TRIP13, GAL, TMPO, VRK1, PHLDA2, CCNA2, MCM3, RRM2, TIAM1, DDX21, DLGAP5, BOP1, MYC, LTF,
ECT2, UCHL1, ELOVL6, NOLC1, FABP5, NOP16, AREG, CTPS1, NPM3, ITGB5, CD320, PYCR1, HSPA8, ENO1, GINS2, ATF5, ASF1B, UBE2S, PBK, MYLK, PFAS, MTCL1, TPX2, CIT, MCM4,
PRMT1, BMAL2, PUM3, TIPIN, MCM10, PTGS2, ATAD2, DKK1, SLC35F2, DTL, BIRC5, PRC1, TESC, FOSL1, CSE1L, MAD2L1, TACC3, RAD51, PHLDA1, CDC25A
